Organism: Homo sapiens
Source: Enrichr library LINCS L1000 Chem Pert
Set type: genes differentially expressed after treatment with a drug or compound
Resource: https://clue.io/

Up-regulated or higher (102):
- PLXDC1 (plexin domain containing 1)
- BCKDHB (branched chain keto acid dehydrogenase E1 subunit beta)
- SRPK3 (SRSF protein kinase 3)
- NPEPL1 (aminopeptidase like 1)
- ARHGAP28 (Rho GTPase activating protein 28)
- IKZF1 (IKAROS family zinc finger 1)
- RFX1 (regulatory factor X1)
- PRX (periaxin)
- DTNA (dystrobrevin alpha)
- DAXX (death domain associated protein)
- SLC38A7 (solute carrier family 38 member 7)
- SLC29A1 (solute carrier family 29 member 1 (Augustine blood group))
- PRKX (protein kinase cAMP-dependent X-linked catalytic subunit)
- NQO2 (N-ribosyldihydronicotinamide:quinone dehydrogenase 2)
- KNOP1 (lysine rich nucleolar protein 1)
- SOD2 (superoxide dismutase 2)
- SLC30A10 (solute carrier family 30 member 10)
- SLC3A2 (solute carrier family 3 member 2)
- SLC22A1 (solute carrier family 22 member 1)
- HAVCR1 (hepatitis A virus cellular receptor 1)
- CNPPD1 (cyclin Pas1/PHO80 domain containing 1)
- SIKE1 (suppressor of IKBKE 1)
- KBTBD11 (kelch repeat and BTB domain containing 11)
- SERPINB13 (serpin family B member 13)
- ERC2 (ELKS/RAB6-interacting/CAST family member 2)
- SERPINB3 (serpin family B member 3)
- RPA1 (replication protein A1)
- SRGN (serglycin)
- HBB (hemoglobin subunit beta)
- ATP2C1 (ATPase secretory pathway Ca2+ transporting 1)
- SPN (sialophorin)
- PLS3 (plastin 3)
- EIF5A (eukaryotic translation initiation factor 5A)
- RNASEH2A (ribonuclease H2 subunit A)
- PEBP1 (phosphatidylethanolamine binding protein 1)
- RFPL2 (ret finger protein like 2)
- EDA2R (ectodysplasin A2 receptor)
- PKLR (pyruvate kinase L/R)
- DNAH9 (dynein axonemal heavy chain 9)
- CYP1A2 (cytochrome P450 family 1 subfamily A member 2)
- SSTR3 (somatostatin receptor 3)
- POLR2J (RNA polymerase II subunit J)
- SLC17A2 (solute carrier family 17 member 2)
- RASA1 (RAS p21 protein activator 1)
- ZKSCAN5 (zinc finger with KRAB and SCAN domains 5)
- ITIH3 (inter-alpha-trypsin inhibitor heavy chain 3)
- SLC22A5 (solute carrier family 22 member 5)
- PODXL (podocalyxin like)
- PUS7L (pseudouridine synthase 7 like)
- NUDT7 (nudix hydrolase 7)
- ALDOA (aldolase, fructose-bisphosphate A)
- PTMA (prothymosin alpha)
- RHOV (ras homolog family member V)
- AAK1 (AP2 associated kinase 1)
- PLXNA1 (plexin A1)
- LAMB4 (laminin subunit beta 4)
- SNAPC3 (small nuclear RNA activating complex polypeptide 3)
- ATP8B2 (ATPase phospholipid transporting 8B2)
- ARHGAP33 (Rho GTPase activating protein 33)
- NFIB (nuclear factor I B)
- PLXNB1 (plexin B1)
- LMX1B (LIM homeobox transcription factor 1 beta)
- RPL18 (ribosomal protein L18)
- SRC (SRC proto-oncogene, non-receptor tyrosine kinase)
- VEGFA (vascular endothelial growth factor A)
- RIMS2 (regulating synaptic membrane exocytosis 2)
- SLC38A6 (solute carrier family 38 member 6)
- SOX11 (SRY-box transcription factor 11)
- PLSCR4 (phospholipid scramblase 4)
- CRYGC (crystallin gamma C)
- NRXN2 (neurexin 2)
- DNTTIP2 (deoxynucleotidyltransferase terminal interacting protein 2)
- PODNL1 (podocan like 1)
- CNOT4 (CCR4-NOT transcription complex subunit 4)
- RANBP9 (RAN binding protein 9)
- PLSCR2 (phospholipid scramblase 2)
- PSORS1C2 (psoriasis susceptibility 1 candidate 2)
- GINS3 (GINS complex subunit 3)
- ACKR4 (atypical chemokine receptor 4)
- ART3 (ADP-ribosyltransferase 3 (inactive))
- PLP1 (proteolipid protein 1)
- REEP4 (receptor accessory protein 4)
- LDLR (low density lipoprotein receptor)
- SQLE (squalene epoxidase)
- PLOD2 (procollagen-lysine,2-oxoglutarate 5-dioxygenase 2)
- SPINK2 (serine peptidase inhibitor Kazal type 2)
- PPP1R14B (protein phosphatase 1 regulatory inhibitor subunit 14B)
- DNAH3 (dynein axonemal heavy chain 3)
- BNIP3 (BCL2 interacting protein 3)
- RPL31 (ribosomal protein L31)
- PDE4DIP (phosphodiesterase 4D interacting protein)
- GNL3L (G protein nucleolar 3 like)
- POLR3F (RNA polymerase III subunit F)
- TMT1A (thiol methyltransferase 1A)
- EIF4B (eukaryotic translation initiation factor 4B)
- SPPL2B (signal peptide peptidase like 2B)
- DLD (dihydrolipoamide dehydrogenase)
- PLVAP (plasmalemma vesicle associated protein)
- HTR3A (5-hydroxytryptamine receptor 3A)
- PLEKHH3 (pleckstrin homology, MyTH4 and FERM domain containing H3)
- RREB1 (ras responsive element binding protein 1)
- POP5 (POP5 ribonuclease P/MRP subunit)

Down-regulated or lower (98):
ACTG1, ADAM17, ADSS2, AGPAT3, AK1, AKAP13, AKT2, AMIGO2, AP3D1, APOC4, APOE, ARHGAP11A, ARHGEF18, ARPC4, ASGR2, ATG3, ATG9A, ATP2B4, ATXN7L1, AZGP1, BABAM2, BCKDK, BCL10, BHMT, BLVRA,
BSPRY, BZW1, CACNB1, CALCRL, CCDC106, CCL5, CEP135, CEP83, CERS4, CGREF1, CHMP4A, CHTOP, COPS8, CORO2B, CREB3L1, CROCC, CTNNA1, DDX27, DEPDC5, DLEC1, DMP1, DNAJC6, DYRK1B, DYRK2, EHMT1,
EIF3M, EPS8, EXTL1, FAM13A, FAM163A, FDFT1, FMO2, FSTL3, GFPT1, GRN, HMBS, HMOX2, ITGB3, ITGB4, KCNJ12, KLK13, LAMB4, MAPKAPK5, MICALL1, NFE2L2, NPBWR2, NR2F6, NTRK2, NUP133, PIK3C2B,
PIN1, PLEKHJ1, PLK1, PMP22, PMPCA, PNLIPRP2, PRB1, PRKCI, RAB15, RAB27A, RARB, RBM15B, RBM6, REX1BD, RRN3, SSBP2, ST3GAL6, TPD52L2, UBE2J1, USP1, ZMIZ1, ZNF783, ZNHIT2

Gene list: CPC017 SKB 24H-clobetasol propionate-10.0
